# Hypr-Seq Chosen Hybridization Probes GSE158001 1

Organism: Homo sapiens
Source: Enrichr library RNAseq Automatic GEO Signatures Human
Set type: genes differentially expressed between conditions of a GEO RNA-seq study

Up-regulated or higher (250):
ABCE1, ACAT2, ACSL1, ACTR3, ALAS1, ALDH1B1, AMD1, ANXA2, ANXA5, ANXA8, API5, ARF4, ARL6IP5, ARL8B, ARPC2, ARPC5, ARRDC3, ASS1, ATG7, ATP5PB, ATP6AP2, ATP6V1B2, ATP6V1C1, AZIN1, B2M,
BID, BTG2, BZW1, C3AR1, CALU, CAMK2D, CANX, CAPZA1, CCL3, CCL4, CCL4L2, CCNE2, CCT5, CCT8, CD164, CD40, CD44, CD70, CD83, CDK1, CLIC1, CLIC4, CMTM6, COPB1, CPM,
CPSF3, CREB3, CSDE1, CTDSPL2, CXCL10, CXCL8, CYB561A3, DAPP1, DAZAP2, DCTN5, DDX3X, DDX5, DENND10, DKK2, DLL4, DNAJA1, DRAM1, EEF1A1, EIF3I, EIF4G2, EIF5, ELOA, ENO1, EZR, FBXL5,
FERMT3, FEZ1, FKBP5, FTH1, FUNDC2, G3BP1, G3BP2, GBP2, GHITM, GK, GNAI3, GNPAT, HCK, HDAC9, HIF1A, HMGCR, HMGN2, HNRNPC, HNRNPK, HSD11B1, HSPA8, IARS1, ICAM1, IDI1, IFRD1,
IGKC, IKBKE, IL10RA, IL1B, IL4I1, IRF9, KLF10, KYNU, LAMP2, LAP3, LCP1, LDHA, LITAF, LPL, LRG1, LST1, LYPLA1, LYRM4, MACROH2A1, MAPK6, MAPRE1, MATR3, MCOLN2, MCTP1, ME1,
MEF2C, MEST, MFSD2A, MINDY3, MS4A7, MSC, MSMO1, MTHFD2, MX1, NBN, NCOA4, NCOA7, NECAP2, NEU1, NFE2L2, NFKB1, NINJ1, NRAS, OAS2, OASL, OLA1, OPTN, PDE4B, PDPN, PGK1,
PGM2, PHF6, PIK3AP1, PITPNB, PLAUR, PLEK, PLEKHB2, PNPT1, PPP1R15A, PPT1, PRDX3, PRMT1, PRPS2, PSAP, PSMA1, PSMA6, PSMD1, PSTPIP2, PTGER4, PTP4A1, PTPN6, PTPRC, PTTG1IP, RAB7B, RARS2,
RASSF4, RBM3, RCAN1, RCN1, RELB, RGS16, RPN2, RPS3A, RPS4X, RPS6, RPS7, RRM2, RXFP1, SDC4, SDCBP, SEC23B, SELENOT, SEPTIN2, SERPINE2, SF3B1, SFT2D1, SLC11A2, SLC1A3, SLC2A6, SLC30A9,
SLC38A2, SLC71A1, SMYD3, SNX11, SOD2, SQSTM1, SRGN, SRI, SRP14, STARD4, STAT1, STT3A, SUMO3, TANK, TAP1, TASL, TCF12, TFRC, TIFAB, TIMP3, TMBIM6, TMED10, TMEM106C, TMEM138, TMEM39A,
TMSB4X, TNF, TNFAIP2, TNFAIP3, TNFAIP6, TPM3, TPM4, TRGC1, TSN, TXNRD1, UTP4, UXS1, VAPA, VTA1, WARS1, XAGE1A, XAGE1B, XRCC5, XRCC6, YWHAQ, YWHAZ, ZC3H12A, ZMPSTE24, ZNF410, ZNF468

Down-regulated or lower (250):
AC008759.1, AC010970.2, ACADVL, ACIN1, ADCY9, ADNP, AGPAT3, AKAP1, AKT1, ANKHD1, ANKRD11, ANKRD13D, AP3D1, ARAP1, ARHGAP1, ARHGAP30, ARHGAP45, ARHGEF1, ARID1A, ASPM, ATG16L2, ATP13A1, B3GNT7, BAZ1A, BMP8B,
BOP1, BRD3, BRI3BP, C1orf56, CACNA2D3, CAD, CASP2, CBL, CBX6, CCNI, CCNL2, CD1D, CD81, CD93, CDT1, CEBPA, CENPF, CHKA, CITED4, CLK2, CLPTM1L, CLSTN1, COL8A2, COL9A2, COLGALT1,
COQ8A, CPSF1, CREBBP, DDX17, DDX42, DENND4B, DIAPH1, DNM1P47, DNMT1, DOCK8, DUS1L, EHMT2, EIF3B, EIF4G1, EIF4G3, EIF5B, EMC10, EP400, FAM117B, FAM120A, FASN, FOSL2, FOXK1, FOXK2, FOXO3,
GCN1, GFI1, GGA2, GIGYF1, GIT1, GLCCI1, GNAS, GRK2, GSE1, GSPT1, H6PD, HCFC1, HDGF, HERC2, HERC2P2, HIPK1, HNRNPAB, HNRNPD, HNRNPU, HNRNPUL1, INPP5D, INPPL1, INSR, IRF2BP2, IRF5,
KAT2A, KBTBD11, KCNAB2, KDM1A, KHDRBS1, KIAA0930, KIAA2013, LARP1, LMNB2, LMO2, LONP1, LRP8, LRRFIP1, LUC7L3, MACF1, MAN2A2, ME2, MEF2D, MKI67, MLXIP, MSL1, MT-ATP6, MT-ATP8, MT-CO1, MT-CO2,
MT-CO3, MT-CYB, MT-ND1, MT-ND2, MT-ND3, MT-ND4, MT-ND4L, MT-ND5, MT-ND6, MTATP6P1, MTCH1, MTDH, MTND2P28, MTND4P12, MVB12B, MYB, MYBL2, MYBPH, MYC, MYH9, MYO15B, MYO18A, NELFB, NPIPA1, NUMA1,
NUP210, ODC1, OSBPL5, P2RY2, P2RY8, PABPC1, PABPC4, PACS2, PALM2AKAP2, PAQR4, PAQR8, PCSK5, PDE7A, PDXK, PGAP6, PHF10, PIEZO1, PILRB, PKP4, PLEC, PLXNB2, PLXND1, POLE, POLR2A, PPP2R2A,
PPP6R1, PREX1, PRKCB, PRKDC, PRRC2A, PTPN18, PTPRF, RABL6, RANGAP1, RBM6, RCOR1, RECQL4, RIMS3, RNF187, RNPEP, RNPEPL1, ROCK1P1, RPS2, RREB1, RUNX2, RXRA, SAPCD2, SART1, SCAMP5, SEC16A,
SEL1L3, SELPLG, SEPHS2, SERPINB2, SESN3, SEZ6L2, SF1, SF3A1, SIPA1, SIRT7, SLC38A10, SMAP2, SMARCA4, SON, SRM, SRRM2, SRSF9, SSRP1, ST14, SUGP2, SUN2, SZT2, TBCD, TCF3, TCIRG1,
TGM5, TMT1B, TNS3, TOP2B, TPCN1, TPR, TRIM28, TRIM56, TTC7A, TTLL12, UBR5, UBTF, UHRF1, UHRF2, WASF2, WASH5P, WDR26, WNK1, YBX1, YLPM1, YY1, ZBTB44, ZC3H4, ZFP36L2, ZYX

Study: GSE158001
